# CRCGN011_HEPG2_24H:N21

Organism: Homo sapiens
Source: Harmonizome dataset Carcinogenome Chemical Perturbation Carcinogenicity Signatures
Set type: small molecule perturbation
Association: gene-small molecule perturbation associations by differential expression of gene following small molecule perturbation
Measurement: gene expression by L1000 assay

coumophos 4.96 um perturbation at 24 h in HEPG2 (Carcinogenome)

Increased expression (67):
UBQLN2 CXCL2 CSK MYLK CCDC92 CIAO3 TLR4 HERC6 CCL2 NMU MOK GARRE1 GFOD1 E2F2 SLC27A3 PLSCR3 PHKA1 KDM5A RASGRP1 APBB1IP SSBP2 SETD1B IKZF1 ASCC3 RPP38
NKTR GABRP ATAD2 SYNE2 PIH1D1 ZNF22 KRT17 CLEC2D COL11A1 KLHL9 ADAM10 VTCN1 OAS2 XPC CEBPZ CRELD2 ANKFY1 NCOA3 IFIT2 CELSR3 ITGB7 FYB1 THNSL1 SLC5A6 WDR73
COX7A2L FEZ2 MLF2 RPS6KA4 C1RL TERF2 TNFRSF1A CHAC1 SQOR TTC31 ZMYM2 ANXA8L1 ADNP CTTN ORMDL2 SLC37A4 PREPL

Decreased expression (56):
- ADI1 (acireductone dioxygenase 1)
- PCNA (proliferating cell nuclear antigen)
- FGFR4 (fibroblast growth factor receptor 4)
- GADD45A (growth arrest and DNA damage inducible alpha)
- ACOT9 (acyl-CoA thioesterase 9)
- ITGAE (integrin subunit alpha E)
- FBXL12 (F-box and leucine rich repeat protein 12)
- PPP2R3C (protein phosphatase 2 regulatory subunit B''gamma)
- IARS2 (isoleucyl-tRNA synthetase 2, mitochondrial)
- CD320 (CD320 molecule)
- DHRS7 (dehydrogenase/reductase 7)
- CCNB2 (cyclin B2)
- BDH1 (3-hydroxybutyrate dehydrogenase 1)
- HMGCS1 (3-hydroxy-3-methylglutaryl-CoA synthase 1)
- TLCD3A (TLC domain containing 3A)
- DNTTIP2 (deoxynucleotidyltransferase terminal interacting protein 2)
- NRIP1 (nuclear receptor interacting protein 1)
- CRK (CRK proto-oncogene, adaptor protein)
- SESN1 (sestrin 1)
- MAPK13 (mitogen-activated protein kinase 13)
- LOC124907782 (dual specificity protein phosphatase 22)
- CTNND1 (catenin delta 1)
- TOR1A (torsin family 1 member A)
- PGM1 (phosphoglucomutase 1)
- MTFR1 (mitochondrial fission regulator 1)
- CYP51A1 (cytochrome P450 family 51 subfamily A member 1)
- GPRC5C (G protein-coupled receptor class C group 5 member C)
- GNA11 (G protein subunit alpha 11)
- AZGP1 (alpha-2-glycoprotein 1, zinc-binding)
- IPO13 (importin 13)
- DIXDC1 (DIX domain containing 1)
- HPGDS (hematopoietic prostaglandin D synthase)
- PLEKHJ1 (pleckstrin homology domain containing J1)
- NMRK1 (nicotinamide riboside kinase 1)
- AKAP3 (A-kinase anchoring protein 3)
- PRDX4 (peroxiredoxin 4)
- FERMT1 (FERM domain containing kindlin 1)
- EMC6 (ER membrane protein complex subunit 6)
- CENPU (centromere protein U)
- IQCE (IQ motif containing E)
- GNG12 (G protein subunit gamma 12)
- VAV1 (vav guanine nucleotide exchange factor 1)
- FOS (Fos proto-oncogene, AP-1 transcription factor subunit)
- FIS1 (fission, mitochondrial 1)
- PRM2 (protamine 2)
- MAP2K5 (mitogen-activated protein kinase kinase 5)
- IRAK1 (interleukin 1 receptor associated kinase 1)
- IGFALS (insulin like growth factor binding protein acid labile subunit)
- NDUFS7 (NADH:ubiquinone oxidoreductase core subunit S7)
- ALOX5AP (arachidonate 5-lipoxygenase activating protein)
- REXO5 (RNA exonuclease 5)
- UEVLD (UEV and lactate/malate dehyrogenase domains)
- STX10 (syntaxin 10)
- LOC128966597 (MAL-like protein)
- SH3BP1 (SH3 domain binding protein 1)
- NCF4 (neutrophil cytosolic factor 4)
